# Loperamide (hydrochloride)_NCI-H1573

Organism: Homo sapiens
Source: Harmonizome dataset Tahoe Therapeutics Tahoe 100M Perturbation Atlas
Set type: drug perturbation
Association: gene-drug perturbation associations by differential expression of gene following drug perturbation
Measurement: gene expression by RNA-seq

Loperamide (hydrochloride) perturbation in NCI-H1573 cell line (Tahoe Therapeutics)

Increased expression (100):
ERO1A FAM13A SLTM PHLDA1 LAMA4 MKI67 CES1 LANCL2 TXNRD1 GCLC NAMPT SPAG9 NGLY1 TES FTH1 ZC3H11A CXCL8 ZNF292 ELL2 JMJD1C ARRDC3 OSMR ERRFI1 TSC22D2 NPC1
GRAMD1B KDM2A SLC5A3 ITGA2 ZNF638 ETS1 ADAM9 YTHDC1 FRY STAT1 NR3C1 SON RAB27B CCNL1 ARL5B VMP1 ANO6 EP300 BRWD1 AGO2 RUNX1 WDR26 RTN4 GSK3B CYP24A1
MRPS6 GBE1 BNIP3L NEK7 KMT5B RNF19A ARHGEF12 SYAP1 TMEM165 CHD1 BLZF1 SEMA3C LYSMD3 ANXA5 CPEB2 ATP13A3 COQ10B RICTOR SPRED1 CARD16 WDFY3 KPNA4 RBPJ LPCAT2 RB1CC1
CENPF REL TET2 ATP11B SUCO DHFR MYO1B PSME4 ZFC3H1 UBA6 VEGFC UBE3A SGO2 NCKAP1 GPAT3 TMEM87A ASPM KIAA1328 GNAI3 RC3H1 CKAP2 DDX6 PPP1R15B BIRC2 BTAF1

Decreased expression (100):
- GAPDH (glyceraldehyde-3-phosphate dehydrogenase)
- TMSB10 (thymosin beta 10)
- EGFR (epidermal growth factor receptor)
- PTMA (prothymosin alpha)
- ACTG1 (actin gamma 1)
- TPT1 (tumor protein, translationally-controlled 1)
- S100A10 (S100 calcium binding protein A10)
- ASPH (aspartate beta-hydroxylase)
- PTPRM (protein tyrosine phosphatase receptor type M)
- CEACAM6 (CEA cell adhesion molecule 6)
- PKM (pyruvate kinase M1/2)
- RPL35A (ribosomal protein L35a)
- CST3 (cystatin C)
- NDRG1 (N-myc downstream regulated 1)
- EGR1 (early growth response 1)
- RPLP1 (ribosomal protein lateral stalk subunit P1)
- FTL (ferritin light chain)
- RPL37A (ribosomal protein L37a)
- RPS25 (ribosomal protein S25)
- RPS24 (ribosomal protein S24)
- THSD4 (thrombospondin type 1 domain containing 4)
- MCL1 (MCL1 apoptosis regulator, BCL2 family member)
- INTS6 (integrator complex subunit 6)
- HLA-B (major histocompatibility complex, class I, B)
- CEACAM5 (CEA cell adhesion molecule 5)
- PITPNC1 (phosphatidylinositol transfer protein cytoplasmic 1)
- RPL31 (ribosomal protein L31)
- RPS3 (ribosomal protein S3)
- SEC61G (SEC61 translocon subunit gamma)
- RPL34 (ribosomal protein L34)
- RPS6 (ribosomal protein S6)
- IFI6 (interferon alpha inducible protein 6)
- KRT7 (keratin 7)
- RPS8 (ribosomal protein S8)
- RPS29 (ribosomal protein S29)
- SHANK2 (SH3 and multiple ankyrin repeat domains 2)
- RPS27A (ribosomal protein S27a)
- AKR1C1 (aldo-keto reductase family 1 member C1)
- RPL11 (ribosomal protein L11)
- MYL12A (myosin light chain 12A)
- AREG (amphiregulin)
- B2M (beta-2-microglobulin)
- FUS (FUS DNA/RNA binding protein)
- IER3 (immediate early response 3)
- HSPA5 (heat shock protein family A (Hsp70) member 5)
- RPL37 (ribosomal protein L37)
- ANXA2 (annexin A2)
- RPS12 (ribosomal protein S12)
- CUX1 (cut like homeobox 1)
- HERC4 (HECT and RLD domain containing E3 ubiquitin protein ligase 4)
- CAPZA2 (capping actin protein of muscle Z-line subunit alpha 2)
- ENO1 (enolase 1)
- AGAP1 (ArfGAP with GTPase domain, ankyrin repeat and PH domain 1)
- RPS23 (ribosomal protein S23)
- CALM1 (calmodulin 1)
- HSP90AA1 (heat shock protein 90 alpha family class A member 1)
- RPL19 (ribosomal protein L19)
- RPLP2 (ribosomal protein lateral stalk subunit P2)
- ATP1B1 (ATPase Na+/K+ transporting subunit beta 1)
- STC1 (stanniocalcin 1)
- CCND1 (cyclin D1)
- HSP90B1 (heat shock protein 90 beta family member 1)
- WSB1 (WD repeat and SOCS box containing 1)
- SLC38A1 (solute carrier family 38 member 1)
- SEMA4B (semaphorin 4B)
- PABPC1 (poly(A) binding protein cytoplasmic 1)
- ZSWIM6 (zinc finger SWIM-type containing 6)
- S100A11 (S100 calcium binding protein A11)
- PGK1 (phosphoglycerate kinase 1)
- FBXO11 (F-box protein 11)
- S100P (S100 calcium binding protein P)
- S100A9 (S100 calcium binding protein A9)
- LPP (LIM domain containing preferred translocation partner in lipoma)
- YWHAB (tyrosine 3-monooxygenase/tryptophan 5-monooxygenase activation protein beta)
- ZMYND8 (zinc finger MYND-type containing 8)
- RPS27 (ribosomal protein S27)
- FLNB (filamin B)
- SP100 (SP100 nuclear body protein)
- AHNAK (AHNAK nucleoprotein)
- VOPP1 (VOPP1 WW domain binding protein)
- RPS19 (ribosomal protein S19)
- EFNA5 (ephrin A5)
- WASF2 (WASP family member 2)
- RPS17 (ribosomal protein S17)
- ARIH1 (ariadne RBR E3 ubiquitin protein ligase 1)
- KRT18 (keratin 18)
- GNPDA1 (glucosamine-6-phosphate deaminase 1)
- MYO1E (myosin IE)
- RPL8 (ribosomal protein L8)
- RPS13 (ribosomal protein S13)
- KPNB1 (karyopherin subunit beta 1)
- KRT8 (keratin 8)
- EIF1 (eukaryotic translation initiation factor 1)
- RPS21 (ribosomal protein S21)
- RNF213 (ring finger protein 213)
- RPL38 (ribosomal protein L38)
- TPM4 (tropomyosin 4)
- PPIB (peptidylprolyl isomerase B)
- RPL30 (ribosomal protein L30)
- CAV1 (caveolin 1)
